Organism: Homo sapiens
Source: BioGRID ORCS
Library: GECKO v2 (CRISPRn, knockout, Cas9)
Format: Pool, negative selection
Genes scored: 19062
Analysis: MaGeCK
Hit criterion: Score.1 (MaGeCK Score) < 0.0 AND Score.2 (p-Value) < 0.05
Study: Liang J (2020), PMID 31551363

Hits (928):
GAPDH, EIF6, BUD31, POLR2I, WDR74, RPL23, POLR3K, SNRPD3, RPL32, RPL13, RPL24, RPS19, RPS11, RPL23A, RPL34, COPA, RAN, SPDYE5, SART3, PTPMT1, CAPZB, SNRPD1, RPL41, H4C14, SNRPF,
PPP4C, PCNA, SRSF2, RPLP0, RPS27, AGAP5, RPL12, NBPF15, ATP6V0C, FAM86B1, RACK1, DUX4L8, BARD1, CCNA2, INO80C, RPL13A, RPL11, KPNB1, RPL37A, CCT4, TMED2, H4C15, WASHC1, ZNF573, RPL3,
AGAP9, TBCA, RPL38, PHB2, RPS18, MAD2L1, CRCP, HSPE1, MYC, ASH2L, AGAP6, PTPN11, TP53RK, SLC25A28, AK6, POLR2D, SF1, RPL21, ALG2, ST20, RPL18A, SRSF7, NBPF9, SMU1, H2AC14,
PES1, TBC1D3F, DHX15, RRP9, RAD9A, GOLGA6L22, ELP3, HCFC1, CTDP1, HNRNPA1, TOMM22, SRP9, UBL5, RPS10, GOLGA6L1, GINS3, VPS28, SEC61A1, ZNF492, RTF1, PDCD2, GOLGA6L9, CDK2, TRIP13, PGAM1,
ATP6AP1, AFG2A, SS18L2, SLC7A6OS, HNRNPC, BCL2L1, YARS1, NPIPA5, RPL9, TPI1, NUP93, RBM14, POP5, FAM157A, DYNLL1, NAA50, ANAPC5, RPL6, AGAP7P, MSTO1, SPC24, RPL10, NOP16, AGAP4, RANGAP1,
MRPS21, POM121C, POLR3H, COQ2, SYMPK, SPATA31A7, VMA12, PSMB7, RPS15A, CIAO2B, SPDYE2B, GPN2, RPL7, PTPN23, NDUFB10, DDX56, FOXD4L4, PPP2CA, SFPQ, NBPF1, CYCS, THAP1, SPDYE2, POLR1H, GMPPB,
SNAPC2, ALDOA, LCE1A, MTRNR2L1, RPS5, RPL8, MED14, RPS28, GOLGA6L10, CDC20, DAD1, ZNG1B, RPP38, POLR2L, ZNG1A, SNU13, HNRNPU, RPS10-NUDT3, CCT2, POLR2E, TOP2A, H4C11, HEATR1, RSL24D1, GOLGA6L6,
MRPL4, UBA52, LSM2, HSD17B10, LINC03124, RARS2, PSMA6, KCNRG, LSM11, HSPA8, H2AC19, PFN1, SOD1, RPL19, UBE2M, IMP4, ARMC7, ISCA2, PPAN-P2RY11, PSMD8, MRPL57, UFD1, POLR2J3, GOLGA6D, CDC45,
H2AC18, BCL2L2-PABPN1, CXCR3, POLRMT, POLR2J2, UTP15, GOLGA6C, RBM14-RBM4, ATP6V0D1, HSPA5, MRPL39, PELO, MRPS2, RPL10A, NLE1, NUDT21, RPL35, PTMA, H3-3A, TRMT112, SMARCB1, GOLGA6B, TRAPPC1, PYURF, DAP3,
WDR55, SRP72, MTRNR2L8, SLC25A26, TFAM, ARFRP1, TBCC, TCP1, CDIN1, RPL15, IGF2BP2, ORC6, TMA7, PPP4R2, RPS26, MED30, VPS25, NBPF11, CFAP298, HSP90AB1, SNX18, LSM7, PRPF38B, TMEM191B, ZNF98,
NPM1, FDX2, RPS7, LIMK1, FOXD4L6, ATP5ME, RFC5, ABHD17A, NUS1, WDR82, FICD, RPL18, DNM2, H3C14, MAK16, GTF3C4, RPS8, ELP5, TNFAIP8L2-SCNM1, PABPN1, H4C12, HMGN2, THOC3, EIF3D, NAA30,
PRPF19, EIF2B2, DNAJC22, FAM157B, TMEM230, RMP64, RPLP2, RBBP4, NDUFAF3, RBM8A, FOXD4L3, LLPH, GEMIN5, NOP14, ZNF676, POLE2, TXNL4A, SFSWAP, SARS2, EXOSC2, MRPL3, RPS4X, ETNK2, RPS3A, POLR2J,
RNPS1, ZFHX3, PSMA5, PPIAL4F, UTP3, RPL35A, GOLGA6L4, ARRDC1, NPIPB5, RPS9, ASL, TRAIP, MRPL9, MRPL36, POP7, LONP1, DIMT1, RPL26, PCBP1, RPL17-C18orf32, ATP5MF, ZNG1F, NAA20, TCEANC, RPS20,
SLC3A2, C22orf39, MRPL13, ZNF705D, NIP7, SF3B1, GABPA, EIF2B1, LARS2, RUVBL1, INHBE, GINS1, ARL2, H3C15, RIF1, KATNB1, MED11, NUP58, NAA25, RPS25, ERGIC3, LETM1, XRCC6, CDT1, USP7,
NUCLEOLIN, HUS1, H2AC13, RPL39, SF3A3, SPATA31A3, MRPL33, PPAN, U2AF1, RPL17, REXO1L1P, NELFCD, POLR1B, COA7, TMEM248, GOLGA8O, PSMC3, UQCR10, GCN1, FAM50A, MLX, BIRC5, PSMC4, BOP1, REV3L,
EIF3I, SCAP, DDX18, PLK1, PRELID1, RPL36, SPOUT1, SPATA31A1, TUBGCP4, PSMB4, HNRNPAB, NCBP1, H2AZ1, PSMB5, EXOSC8, POLR1C, GGTLC2, TP53TG3C, DHX33, TRAPPC8, CPSF4, FARSA, ZNF729, FAM86B2, RBM17,
SNRPE, NELFB, SNRNP27, RPS16, ARID5A, NPIPB3, PHB1, ANAPC4, FAHD2B, NRF1, SPDYE6, ZNHIT6, HHEX, OSTC, LOC100289561, MRPL34, TAF1, FARSB, PCF11, EIF2B5, OR4F16, TBC1D3B, PSMD3, POTEE, RPL14,
POTEM, BRD2, U2AF2, POLR3E, SNRPC, PNKP, FBL, RPL28, MRPL53, OR4F17, OSGEP, PSMD7, ABCE1, TBP, TSR1, GTF2H2C_2, UBE2I, PDRG1, CEBPA, MCM7, SRGAP2C, POLR3A, PRPF8, NMT1, NDOR1,
PITPNB, HAUS1, IPO13, GTPBP4, SNRNP70, OR4F4, LTO1, RPS24, ERCC2, HNRNPK, TP53TG3, EEF2, NPIPA3, CS, NOM1, PSMC1, UTP14A, SNRPA, CRKL, WDR43, HOXD13, PSMC5, MED8, NPIPA1, CEP97,
MXRA7, HINFP, UBE2L3, MAD2L2, POLR2K, TBC1D3C, SNRPG, WDR73, OR4F29, OR4F3, MVK, ENO1, POTEH, ACTR6, NHLRC2, EIF1AX, ABT1, RPA3, CARS2, NUP155, RPS14, CASTOR2, PPIAL4C, LBP, TBC1D3G,
CCDC28A-AS1, SRGAP2B, SON, ARL17B, HMGA1, MTOR, RPS23, SCFD1, FNDC3B, POTEG, TBC1D3, NPIPA2, UQCRFS1, MED9, MCM2, MBD3L3, SRSF1, ST20-MTHFS, SPDL1, TRAPPC2, PSMA3, CEBPZ, COX17, ERH, INTS9,
ESPL1, EEF1B2, SPDYE3, MT1B, NOC4L, ELOB, TBC1D3H, COPB2, C3orf70, HAUS4, HERC2, ZNG1C, TUBGCP3, COA5, TKT, MRPL21, OR4F21, BTBD8, DARS2, ZIC2, RBX1, PRPF4, SPATA31A5, SEM1, GDNF,
RMP24, IQGAP3, FCHO2, C19orf25, PSMC2, NARS2, HAUS3, SDAD1, TP53TG3B, NSUN4, CDK1, INO80E, SCD, GEMIN4, COX6B1, RPL30, NIFK, HYOU1, MFSD2A, TSLIG2, CYP4F2, RND1, ATP5PB, OR13J1, POLR2C,
CC2D2B, EPM2AIP1, TSR2, GPHRB, EIF2B4, NDUFS8, COPE, MAP3K7CL, RAC2, ZFP36, NFYB, MRPL28, EPRS1, NCAPG, OLFML2B, DUT, MRPL45, DHX38, LGALS9B, GINS4, BRAT1, TOMM20, MECR, ZNHIT2, BRF1,
GPN3, ELP6, PSMB3, METTL17, RPF2, RXRB, ARPC3, DIDO1, KTI12, RAB6C, MARS1, POLR1F, TOE1, HJURP, CDK9, NDUFB2, ATP5F1E, GTF2H2, TBL1X, CDC23, SF3B4, LGALS9, GIGYF2, PRPF3, HUWE1,
UNC50, GABPB2, KIF4A, TAF13, EMC6, TAF3, RCC1, HSPA13, TMEM258, ECT2, RBM18, MCM6, PSMD12, NDC1, RPN2, PCGF6, UROD, H2BC12, AARS1, DPT, CDK11A, RPL4, IL23R, RASA4, PKD1,
HSPB3, CDIPT, RCSD1, DCAF13, NDC80, HAUS8, CTAGE15, NAA38, UXT, DPM3, LRR1, SPATA31G1, SNRNP25, IL19, PRRC2A, RHOC, TICRR, OGFR, SLC16A2, OAZ1, MBD3L4, LINC01619, CENPW, H3C13, PCBP2,
RPS19BP1, EMG1, XRCC5, WDR75, C22orf46P, SRP54, DLX4, DDX52, KAT6A, TPR, GMFG, ALG10B, DCTN5, EEF1G, GTF3C1, IFITM3, SRRT, TUBG1, ANP32E, TMCO6, CLASP1, DPAGT1, IARS1, PRKRA, PCGF1,
GUK1, SZRD1, NUDT17, STIP1, E2F3, LRRIQ4, PWP2, POLR3C, KIF23, GSPT1, MRPL41, CHMP6, ACTB, CASQ1, PLPP5, RPUSD4, METTL16, SLC11A2, MAP1A, RAE1, CHEK1, FRG2C, FMO5, GFER, UBA2,
TINF2, CHUK, TPT1, UPP2, BRI3, KANSL3, RPLP1, FGFR1, CNTFR, UQCRC1, HOXD10, NDUFS5, RPL22, COX6A1, TRABD2B, TMEM165, C1orf56, FANCE, HMGB1, POTEI, SMN2, KCNA10, ATP5PO, DCPS, SOAT2,
WDR46, SMAGP, SF3B5, DNLZ, PDCD11, SHC1, SRCAP, ICE1, FOXA2, MINDY1, REDIC1, MEF2B, USP17L15, TTN, COQ4, RASA4B, FTSJ3, ACTRT3, PPIL2, ZNF705A, TCTN1, OAS1, EIF2S2, ARHGEF25, CCDC59,
MRPS16, EIF3J, ISG20L2, RBMX, MCM5, AQP2, SUDS3, CAP1, CLEC18A, GAR1, MRPL54, COQ5, SMG6, RPAP3, CCT5, SLC30A1, POLR3B, HORMAD2, COPS6, RPAP2, PYROXD1, MTPAP, EXOSC10, RABGGTB, RBM42,
RCC1L, BORCS8-MEF2B, MFN2, DDX49, PRR20D, POLE3, TSG101, NEDD1, DDX59, NUP54, PEX1, DOLK, PFDN2, SENP6, RPN1, VHL, SDHC, EIF3F, SUMO2, TRIM73, EIF2S1, RNF4, UBA1, XRCC2, PSMA7,
ARL10, NDUFA6, CNN3, CYP24A1, MTX1, BNIPL, SRSF6, HOXD8, BDH2, URB1, DHX8, GRPEL1, TP53TG5, SRSF3, SNRNP40, CCT8, PFDN6, APEX1, ATR, PPIAL4G, SHLD2, EIF4A3, RPL27, UTP20, SYS1,
HID1, ZNF574, FIP1L1, EFNA4, RPL37, KDELR2, TFDP1, CWC22, TSFM, NUDCD2, NUP37, VPS54, GOSR2, UPF1, PPIAL4A, PRR20E, H3-3B, PRR20C, EBNA1BP2, KANSL2, IFT70A, YBX1, NSL1, SAP18, COX7B,
SH2D2A, STT3B, PHC3, TMEM69, POTEF, ZNF765, PDE4DIP, CEP290, PRR20A, LINGO4, MRPL10, KMT2D, RPL5, DHDDS, ALG14, UQCRQ, CDC7, ANAPC2, SQLE, DPH3, PSMD4, EXOSC3, NCAPH, RAB21, PRAMEF17,
FCGR1A, MRPS12, H3C10, GTF2A2, HIGD2A, SLC2A13, CLK3, XPO6, COG1, KCNQ4, TFIP11, PPP1R10, RPS29, RPL31, SBNO1, SCAND1, MIS12, PUF60, RANBP1, COX4I1, NBPF6, CDAN1, PSMB1, WDR12, ATP6V1G1,
ZNF253, PPP1R8, GNB1L

Screen: Cell-essential genes in PLC/PRF/5
Cells: PLC/PRF/5 (Hepatoma Cell Line)
Setup: Timecourse, 14 Doublings
Phenotype: cell proliferation
